# BF-97-LS55_0.01uM

Organism: Homo sapiens
Source: Harmonizome dataset NIBR DRUG-seq U2OS MoA Box Gene Expression Profiles
Set type: drug perturbation
Association: gene-drug perturbation associations by differential expression of gene following drug perturbation
Measurement: gene expression by RNA-seq

Dose=0.01uM, Peptide Deformylase (PDF) Inhibitors targeting PDF (Novartis)

Increased expression (9):
- PPIC (peptidylprolyl isomerase C)
- RPL37 (ribosomal protein L37)
- RPS16 (ribosomal protein S16)
- MYL2 (myosin light chain 2)
- APRT (adenine phosphoribosyltransferase)
- MYL6 (myosin light chain 6)
- APLF (aprataxin and PNKP like factor)
- ZNF90 (zinc finger protein 90)
- RNF39 (ring finger protein 39)

Decreased expression (2):
YIPF5 ACTR10
